RAB5A
Homo sapiens, CM4AI KOLF21J CRISPRi Gene Perturbation Atlas, Harmonizome

Up-regulated genes (218):
AADACL3, ABHD15, ACAT2, ACOT8, ADH1A, ADTRP, ANKLE2, ANKRD62, APOL6, AQP3, ARHGAP20, ARHGEF7, ARL13A, ARMCX5-GPRASP2, ART1, ASB17, ASGR2, ASTL, ATOH1, ATP4B, ATP6V1C2, AWAT2, BANF2, BCL2, BCL2L15,
BUB1B-PAK6, C10orf105, C18orf63, C1orf105, C1orf232, C3orf85, C5orf46, C7orf33, CACNG2, CALCRL, CALHM2, CALY, CARD16, CATSPER1, CBX2, CD68, CHCT1, CKAP2, CLEC18A, CLEC6A, CLVS2, CPA4, CRYGN, CSTA, CYP2E1,
DBNL, DDA1, DEFB109B, DLL4, DNAJC5B, DOK7, DPYS, DRC1, DTHD1, EPHA5, ERICH3, ERICH6B, ERVW-1, FLYWCH1, FMOD, FOLR1, FOXP3, GATD1, GCM2, GIMAP4, GLYATL1B, GNA15, GOLGA6B, GOLGA8Q, GP5,
GPR149, GRAP, GRIA2, H2BW2, HERC5, HMGCR, HNF1A, HPGDS, ICAM2, IFIT1B, IGIP, IL2RB, IPO4, IRX2, IRX4, ISL2, ISLR, JPH4, KASH5, KCND3, KIF4B, KLHL30, KLHL9, KLK15, LCN12,
LCT, LHB, LILRA6, LRG1, LRP2, LRRC26, LRRC56, LSP1, LY6K, LYLDT1, MAGED4, MAK, MCEMP1, MINAR1, MS4A2, MTCP1, MUC16, MYO16, MYOZ2, NDRG1, NDUFS4, NDUFS6, NPIPA8, NPY2R, NRIP3,
OR2AT4, OR51B5, OR52E5, OR5H6, ORC5, P2RY2, PANK4, PANX1, PAX3, PAX6, PCDHA8, PCDHB13, PCDHGB1, PELO, PHF24, PIERCE1, PLAA, PLCZ1, PNPLA1, PON1, PPIAL4A, PRB1, PRELP, PRH2, PRPH,
PRR20G, PSMA8, PYHIN1, RAX, RBP4, RBP5, REELD1, RFX6, RGS8, RGS9BP, RHOV, RMP64, RNF113B, ROPN1L, SDSL, SEPTIN12, SERPINB3, SIDT1, SLC22A10, SLC22A17, SLC22A24, SLC22A7, SLC27A6, SLC30A10, SLC37A2,
SLC39A3, SMCO1, SMIM31, SMIM38, SMIM5, SPATA22, SPMIP11, SSTR1, STIM2, TACSTD2, TATDN2, TDO2, TEKTL1, TEX53, TFF2, TGM6, TGM7, TM4SF1, TMEM135, TMEM170A, TMEM176A, TMEM271, TMPRSS11B, TNFRSF13B, TRADD,
TREM2, TRPM5, TXN, VSX1, VXN, WBP4, WDR87, WFDC13, WT1, XCR1, ZC3H11B, ZC3H11D, ZNF347, ZNF513, ZNF547, ZNF646, ZNF98, ZNG1E
